Organism: Homo sapiens
Source: Enrichr library LINCS L1000 Chem Pert Consensus Sigs
Set type: genes differentially expressed after treatment with a drug or compound
Resource: https://maayanlab.cloud/sigcom-lincs/#/Download

Up-regulated or higher (246):
ABAT, ACAT2, ACKR3, ADCY1, ADCY9, ADGRG6, ALDH3B2, ARHGEF3, ARHGEF40, ARL6IP5, ARMCX1, ASPN, ASS1, BAD, BDH2, BEX1, BEX3, BEX4, BHMT, CA12, CALHM2, CAMK2N1, CAMLG, CAPN1, CARHSP1,
CARMIL1, CASP1, CBR3, CCNG1, CCNG2, CDC25B, CDH6, CDKN1B, CDKN1C, CDKN2A, COXFA4L2, CRABP2, CRIP2, CXCL12, CXCL14, CYB5A, DCPH1, DENND1B, DEPTOR, DHCR24, DHCR7, DNAJC4, DUSP11, DYNLRB1, EAPP,
ECH1, ECI1, EFEMP2, EFNA1, ELOB, EMP2, EMX2, ENPEP, ERG28, FAP, FBN2, FDFT1, FDPS, FEZ1, FOXO4, FRY, FXYD2, FZD2, GAS1, GDF15, GOLPH3L, GPNMB, GPRC5C, GRB7, GREM1,
HACL2, HBP1, HCFC1R1, HIGD2A, HMG20B, HMGB3, HMGCS1, HOXA10, HOXA5, HOXC6, HSD17B2, HSD17B7, IFIT1, IFIT3, IFITM1, IFNGR1, IGFBP5, IMP3, IMPA2, ING4, INSIG1, IRF9, ISG15, KBTBD11, KCNJ15,
KCNN2, KDM5D, KLHDC2, LACTB2, LAMP5, LDB2, LGR4, LIPA, LMO2, LONP2, LXN, LY6E, MAB21L2, MAFB, MANSC1, METTL9, MFAP2, MFAP4, MFAP5, MGLL, MGP, MINDY1, MPG, MRPL34, MSMO1,
MSRB1, MUC1, MX2, MXD4, NDE1, NETO2, NFKBIA, NHERF1, NME3, NNMT, NOTCH2NLA, NOX4, NPIPB3, NPTX2, NPY1R, NR2F6, NREP, NSDHL, NUPR1, OLFML3, OPHN1, ORAI3, OXA1L, PAFAH1B1, PAFAH1B3,
PDZK1, PEX11B, PEX2, PFDN4, PIK3IP1, PLCB1, PLK1, PLSCR4, PLXND1, PPFIBP2, PPL, PPP2R3A, PQBP1, PRDX2, PRUNE2, PTEN, PTER, PTGIS, PTPN13, PTPRN2, PXDN, PYCARD, RABEP2, RAPGEF5, RBM34,
RET, RETREG1, RFX5, RNASET2, RNF128, RPS27L, RPS4Y1, RTN2, SALL2, SASH1, SCAF4, SCAND1, SCD, SCGB1D2, SCNN1A, SELENOP, SEMA3F, SEMA6A, SEPHS2, SESN1, SEZ6L2, SGK1, SH2B2, SLC25A1, SLC35E2B,
SLC38A1, SLC67A1, SLC6A8, SOX4, SP110, SPINT1, SPON1, SPON2, SQLE, TFF1, TFF3, TFPI, THBS2, TIMM9, TIMP2, TLE4, TLE5, TM7SF2, TMCC1, TMEM176B, TMT1A, TNC, TNFSF10, TNNT1, TOB1,
TPBG, TPD52L1, TRIM22, TRIM38, TSC22D3, TSEN34, TST, TXNDC9, UCP2, UGT2B28, UXT, VCAM1, VCAN, VPS72, WDTC1, ZBTB20, ZNF217, ZNF277, ZNF586, ZNF652, ZNF83

Down-regulated or lower (246):
XCL1 CST7 SLC5A6 RPN2 PLBD1 SEMA3C BIK HSPA8 PLAU TUBB3 DNAAF5 CAST ANXA3 GLS PLOD2 ATP1B3 HPRT1 PI3 RPA2 KRT14 KCTD5 MMP12 AREG COG5 PTGDS
LAMB3 TUBB4B ACTN1 JMJD6 DNAJA1 AZIN1 MMP8 ODC1 GPATCH8 TNFRSF12A PRF1 LIF DRC9 TUBB2A OAT RAPGEF2 MAP1LC3B CHST11 SMARCA1 IGLL1 MOK MMP9 KYNU PTPN11 ALDH2
PCOLCE2 IL2RG TCL1A GBP1 CAV1 OXSR1 ACSL5 CXCL8 MPP1 GZMA KPNA4 MAFF EFNB2 CKAP4 TM4SF1 AGAP1 COCH GSAP G0S2 EGR1 NAT10 ARL4A TPM4 POPDC3 CNN3
SERBP1 PTP4A1 HSPD1 KLK10 HSPA5 AP2B1 TRA2B ELOVL5 CAVIN1 UAP1 DIRAS3 RALB MLF1 BCAT1 UCHL1 ANXA1 FOSB CPM STEAP1 RRS1 TFRC BAG2 PALLD CD83 CKB
BPI TIAM1 CD19 CCND1 MAOB GEM EMP1 IFNG NOP56 XK EPB41L2 PDE8B HBEGF PPP2CB JUN E2F2 SLC7A1 TIMP4 PUS7 BDNF NGRN SERPINI1 MMP1 NCBP2 MICAL2
PAICS SOX9 LTF RNF167 MRTO4 UBE2E3 PRSS21 PPID UBE2G2 AHSA1 TCEAL9 STOM DEFA4 CXCL9 SLC7A11 LMO4 ZBTB38 SFN TSPAN8 CCL20 CCL5 FOSL1 TARBP1 GFPT2 BCL2A1
MCAM PCDH9 MAP1B MSX1 SLC7A5 SPTAN1 DUSP5 HSPH1 PLAUR EREG SF1 ZNF395 S100A10 YRDC HACD1 FAM3C PNMA1 GZMB FUS HSP90AA1 PRDX1 S100A7 CRELD2 SPATS2L DNMBP
IFRD1 STC1 TMC5 LCN2 RGCC CYBB CXCL13 CSGALNACT1 CEACAM8 CAV2 PDE4DIP RRP12 ATF3 BOP1 FOXC1 BMP4 SRSF7 NT5E BTG3 MYBL1 CHORDC1 RIOK3 ARG1 JCHAIN MT1M
MALL TPD52 PHLDA1 PRPF4 TPM2 IARS2 KRT5 SLC39A14 CXCL3 FABP7 GGA1 CXCL1 F3 WWTR1 TACSTD2 CD69 HPSE GRWD1 SERPINA3 TREM1 DYNC1I1 BAG3 CXCL5 CRISP3 GFAP
CHST7 DKK1 HLA-DQA1 RPIA TMEM158 CD59 CXCL2 ACOT9 PSMD1 OLFM4 JAG1 RHOB MET RCN1 SLC16A1 SMC6 GPRC5A KLF2 RCAN1 SPTBN1 P4HA1

Gene set: Foretinib
